Organism: Homo sapiens
Source: Harmonizome dataset Carcinogenome Chemical Perturbation Carcinogenicity Signatures
Set type: small molecule perturbation
Association: gene-small molecule perturbation associations by differential expression of gene following small molecule perturbation
Measurement: gene expression by L1000 assay

Increased expression (19):
STIMATE MAP7 INPP4B PRR15L C2CD2 CYCS DIPK1A GPER1 PPARG RFNG HYOU1 HAT1 SLC25A46 LCN2 PREPL CCDC85B MLLT11 LAGE3 ARID4B

Decreased expression (20):
- IARS2 (isoleucyl-tRNA synthetase 2, mitochondrial)
- PCNA (proliferating cell nuclear antigen)
- TLR4 (toll like receptor 4)
- ZNF586 (zinc finger protein 586)
- CASP7 (caspase 7)
- CNDP2 (carnosine dipeptidase 2)
- TUBB6 (tubulin beta 6 class V)
- GNAS (GNAS complex locus)
- ANKRD10 (ankyrin repeat domain 10)
- LDHD (lactate dehydrogenase D)
- PPP2R5E (protein phosphatase 2 regulatory subunit B'epsilon)
- OXA1L (OXA1L mitochondrial inner membrane insertase)
- CTSD (cathepsin D)
- LSM5 (LSM5 homolog, U6 small nuclear RNA and mRNA degradation associated)
- NVL (nuclear VCP like)
- RRP12 (ribosomal RNA processing 12 homolog)
- IDH1 (isocitrate dehydrogenase (NADP(+)) 1)
- ST6GALNAC2 (ST6 N-acetylgalactosaminide alpha-2,6-sialyltransferase 2)
- CARD8 (caspase recruitment domain family member 8)
- CD53 (CD53 molecule)

Gene set: CRCGN014_HEPG2_3H:D18
diethyl 2-[(dimethoxyphosphoryl)sulfanyl]succinate 20.25 um perturbation at 3 h in HEPG2 (Carcinogenome)
